Comparing Livers 1-Month 6-Month GSE103069 1
Mus musculus, Enrichr library RNAseq Automatic GEO Signatures Mouse

Study: GSE103069
Set type: genes differentially expressed between conditions of a GEO RNA-seq study

Up-regulated or higher (250):
2010003K11Rik, 2200002D01Rik, 5031439G07Rik, Aadat, Aatk, Abcb1b, Abcb4, Abcc3, Abcg2, Acot11, Acsl6, Adgrg2, Adtrp, Aldh3a2, Alpk1, Ang, Anxa7, Aox1, Aox3, Aqp9, Ar, Atp11a, Bag4, Blnk, Blvrb,
Brap, C6, C9, Capn8, Castor2, Ccdc122, Ccdc157, Cd244a, Cdh18, Cebpe, Celf2, Cenpb, Ces2c, CH25-588N10.2, Chpt1, Chrm3, Clstn3, Cmtm4, Col6a6, Colec12, Cpeb3, Cpt1a, Crbn, Crygn, Cxcl1,
Cyb561, Cyp21a1, Cyp2a5, Cyp2c67, Cyp2d9, Cyp4a12a, Cyp4a12b, Cyp7b1, Dcun1d4, Degs1l, Dhrs7l, Dmxl2, Dpy19l3, Dusp4, Dusp6, Efhd2, Eif4e3, Entpd5, Fam107b, Fbxo40, Fgfr1, Fhip2a, Fitm1, Fitm2, Gabrb3,
Gbp2b, Gm13169, GM13225, Gm21064, Gm44911, Gm7609, Gmfb, Gna12, Gpc1, Gpcpd1, Grm8, Gsta1, Gsta2, Gsta5, Gtpbp4-ps1, Gvin1, Gvin2, H2-Aa, Hapstr1, Havcr2, Hcrtr2, Hsf2bp, Hspb1, Iffo2, Ifi27l2b,
Ighg2b, Il12rb1, Impg2, Inhbe, Jade1, Jun, Lad1, Ldhd, Lgals1, Lgr5, Lilrb4b, Mapk15, Mat2a, Megf8, Mme, Mtx3, Mup-ps12, Mup-ps14, Mup-ps15, Mup-ps16, Mup-ps18, Mup-ps19, Mup-ps20, Mup-ps21, Mup-ps7,
Mup-ps8, Mup11, Mup12, Mup14, Mup16, Mup17, Mup19, Mup20, Mup21, Mup4, Mup5, Mup6, Mup7, Mup9, Nat8, Ncam2, Nceh1, Neb, Nfkbiz, Nhlrc2, Nln, Noct, Nox4, Npr2, Nr1d2,
Ear2, Nr3c2, Nrp2, Oat, Obp2a, Olfm3, Olig1, Orm2, Osbpl3, P2ry10, Paqr7, Peg10, Pex11a, Pgap1, Pigr, Pla2g12a, Plbd1, Plekhb1, Plin2, Plk3, Plpp3, Pparg, Ranbp9, Rap2a, Rbm3,
Resf1, Rgs1, Ripk2, Rnase4, Rnf43, S100a4, S1pr5, Saa1, Saa2, Saa3, Scara5, Cd36, Sema5b, Serpina12, Serpine1, Serpine2, Sh3bgrl2, Sipa1l2, Sirpb1a, Skap2, Slc15a5, Slc16a10, Slc1a2, Slc22a5, Mup1,
Slc35e3, Slc3a1, Slc41a1, Slc7a2, Smyd1, Snhg11, Snx10, Socs3, Spin1, Srd5a1, St8sia3, Steap4, Sucnr1, Susd4, Sytl1, Taf4b, Tchh, Tdrp, Tgfbr1, Them7, Themis, Tiam2, Tifa, Tlr5, Tmem19,
TMEM28, Tmtc2, Trhde, Tsc22d1, Tsku, Ttc39b, Ttc7b, Ugdh, Ugt2b5, Ugt3a1, Unc13b, Wfdc21, Zap70, Zfp1003, Zfp534, Zfp600, Zfp809, Zfp872, Zfp979, Zfp981, Zfp982, Zfp985, Zfp991, Zfp992, Zfp993

Down-regulated or lower (250):
Prkag2, Cd209f, Defb1, Bex4, Clic3, Vnn3, Apof, Atp2b2, Hao2, Ptk6, Pde9a, Hsd17b2, Pxdn, Zfp618, Ybx3, 9030619P08Rik, Slc22a29, Aldh1a2, Ca14, Spats2l, Sc5d, Slc22a7, Smad9, Nid1, Aph1b,
Nbdy, Lgals9, Epdr1, Ethe1, Hmgcr, Gypc, Mrps27, Fkbp5, Nrep, Enho, Kdg4, Elovl5, Cgn, Kmt5c, Slc26a1, Pde6c, Tdrkh, Oit3, Tent5a, Vldlr, Agxt, Igfbp3, Shank2, Lrtm1, Tjp3,
Col4a2, Magix, Ppard, Lox, Greb1l, Aph1c, Zcwpw1, Trim68, Zfp791, Sult2a2, Fhl2, Gldc, Tcf24, Pdia6, Ecm1, Zfp41, Ca2, Morc4, Dusp14, Bmp1, Cavin2, RP23-41B18.5, Rdh11, Klhl13, Meis1,
Peg3, Pcp4l1, Dhcr7, Grb10, Chka, Cyp2c69, Slc26a6, Kyat1, Hsbp1l1, Tubb2a, Col28a1, Cyp2a22, Cyp2a4, Acacb, Smagp, Smoc2, Gale, Pnkd, Pter, Sult2a5, Col4a1, Slc22a26, Cyp4a31, Cyp2c40, Plagl1,
Col4a5, Avpr1a, Akr1c18, Gimd1, Idh2, Col5a1, Mt1, Srms, Cyp2b9, Coq8a, P3h1, Atp4a, Cyp2c68, Trim7, Fbln5, Tuba4a, Acmsd, Mthfr, Igf2bp3, Fabp5, Chic1, Zfp13, Gnat2, Col15a1, Krt19,
Steap2, Dynll1, Ppic, Itm2a, Plek2, CAAA01093158.1, Ppp1r42, Txndc16, Afm, Serpinh1, Itgb3, Ocln, Pklr, Pls1, Mageh1, Pygo1, A1bg, Slc17a4, Prlr, Sult2a1, Postn, Cyp39a1, Pou2af2, BC021614, Loxl4,
Dapk1, Gm11437, Nt5e, Slc22a27, Sfxn2, Myl9, Col6a2, Aqp8, Ssr2, Mrgprb11-ps, Desi2, Ptger3, Col4a3, Pnpla3, Nipal1, Hapln1, Pnpla5, Gria3, Slc38a5, Mvk, Trpm6, Hamp2, Ces4a, Dnai1, Sh2d4a,
Col5a2, Dnmt3b, Aqp4, Sparc, Prss23, Adamts9, Adcy1, Msantd3, Abca3, Sptb, Tceal8, Fmo3, Sgsm1, Armcx3, Pla1a, Cyp2b10, Ostc, Mmd2, Tceal9, Gcat, Nat8f7, Mfap4, Col3a1, Ggct, Itga8,
Cfap20dc, Fgd1, Nid2, Ccl9, Adprh, Mvd, Cyp4f14, Slc45a3, Pygb, Amer2, Lratd2, Vsig10, Cldn1, Pygl, Itga6, Ahsg, Col6a1, Fstl1, Akr1b7, Fdft1, Mmp2, Ces1b, Ddost, Mt2, Abcd2,
Sigmar1, Ehd3, Mest, Prok1, Ypel2, Bmal1, Tspan7, Ackr5, Gm5340, Hmgcs1, Ctsf, Arhgap44, Slc17a8, Sqle, Poglut2, Cd209g, Cbr1, Esr1, Megf9, Lss, Cdh1, Lepr, Spink1, Tm6sf2, Eln
